Set: CPC004 HA1E 24H-zoxazolamine-10.0
Species: Homo sapiens
Database: Enrichr library LINCS L1000 Chem Pert
Set type: genes differentially expressed after treatment with a drug or compound
Resource: https://clue.io/

Up-regulated or higher (51):
- CCNC (cyclin C)
- PDS5A (PDS5 cohesin associated factor A)
- CNPY3 (canopy FGF signaling regulator 3)
- OSBPL7 (oxysterol binding protein like 7)
- ZNF787 (zinc finger protein 787)
- ZNF783 (zinc finger protein 783)
- ZNF79 (zinc finger protein 79)
- IGHA1 (immunoglobulin heavy constant alpha 1)
- CD1C (CD1c molecule)
- FAM50A (family with sequence similarity 50 member A)
- SYNGR3 (synaptogyrin 3)
- CANT1 (calcium activated nucleotidase 1)
- KRT84 (keratin 84)
- IFI44L (interferon induced protein 44 like)
- CHRM2 (cholinergic receptor muscarinic 2)
- KCND3 (potassium voltage-gated channel subfamily D member 3)
- CEP97 (centrosomal protein 97)
- PDE4DIP (phosphodiesterase 4D interacting protein)
- AOX1 (aldehyde oxidase 1)
- INHBE (inhibin subunit beta E)
- TBC1D1 (TBC1 domain family member 1)
- ZNHIT3 (zinc finger HIT-type containing 3)
- B3GALT1 (beta-1,3-galactosyltransferase 1)
- ANKRD2 (ankyrin repeat domain 2)
- ZNHIT6 (zinc finger HIT-type containing 6)
- CDK10 (cyclin dependent kinase 10)
- IL1R2 (interleukin 1 receptor type 2)
- KCNK15 (potassium two pore domain channel subfamily K member 15)
- ABCF2 (ATP binding cassette subfamily F member 2)
- INO80B (INO80 complex subunit B)
- ZNHIT2 (zinc finger HIT-type containing 2)
- ATP6V0C (ATPase H+ transporting V0 subunit c)
- ZNF821 (zinc finger protein 821)
- AP2B1 (adaptor related protein complex 2 subunit beta 1)
- TMEM267 (transmembrane protein 267)
- KDSR (3-ketodihydrosphingosine reductase)
- ABHD2 (abhydrolase domain containing 2, acylglycerol lipase)
- ALDOB (aldolase, fructose-bisphosphate B)
- SLITRK2 (SLIT and NTRK like family member 2)
- DDX31 (DEAD-box helicase 31)
- ARHGAP28 (Rho GTPase activating protein 28)
- CPNE3 (copine 3)
- CALM1 (calmodulin 1)
- CCPG1 (cell cycle progression 1)
- CMPK1 (cytidine/uridine monophosphate kinase 1)
- ZSCAN12 (zinc finger and SCAN domain containing 12)
- ECEL1 (endothelin converting enzyme like 1)
- ATG13 (autophagy related 13)
- AMZ2 (archaelysin family metallopeptidase 2)
- E2F1 (E2F transcription factor 1)
- ALDH3A2 (aldehyde dehydrogenase 3 family member A2)

Down-regulated or lower (45):
AASS ADAMTS8 ADSL AKAP13 AMACR ANK1 AP3S2 BIRC2 BRAP CALU CD300A CDC14B CDH10 CEP76 CIZ1 CLIP1 CLTA COLQ CR2 CRCT1 CTLA4 CYP2A7 DAP DCAF11 DHRS2
DNAJC4 DOCK6 ENPP1 EPS8L2 FAM135A GHR GRN INPP5D ITGB2 KLK13 LAMB4 NALF2 NKAPD1 NTRK2 PIGF PPP1R17 PRB1 PTPRO QPCT SLC2A6
